Organism: Rattus norvegicus
Source: Enrichr library DrugMatrix
Set type: genes differentially expressed in rat or human cells and tissues after a compound
Resource: https://ntp.niehs.nih.gov/drugmatrix/

Up-regulated or higher (316):
Proc, Mlycd, Fahd2a, Slc39a8, Serpina3n, RGD1564906, Ndufb8, Csnk1d, Psmb4, Pck1, Diaph1, Rps7-ps20, HSD3B, Use1, Rps6, Map2k5, Eef2, Bag1, Egfr, Spp2, Hrg, Rps3a, Banf1, Ebpl, Hspb3,
Cyp4f6, Papss1, Atp5mf, Bmp1, Cfap20, Lipc, Ahcy, Nme2, Nfib, Psmd4, Atf3, Mrps35, Lrpprc, Rpsa, C3, RGD1561181, Park7, Gck, Dnajc3, Adora1, Rexo2, Hsd17b10, Rps15, Stac3, Nptxr,
Herpud1, Itpa, Nqo1, Armc5, Cyp2f4, Ndufa3, Isyna1, Sephs2, Uqcrh, Glrx3, Sumo3, Smap2, Echdc2, Abat, Rps5, Trak1, Depp1, Scarb1, Rnaset2, Dusp2, Hexa, Clta, Sts, Tgm2, Prelid1,
Abcc6, Mrpl27, Cops9, Cpt1a, Rpl6, Mpp1, Csad, Rps17, Sod1, Mgat4b, Snrpel1, Rps19, Rbis, Psmc4, Serpina3c, Vkorc1, Gpat4, Lamtor4, Cisd3, Tpt1, Mrpl30, Ndufb5, Scn4a, Etfb, Chpt1,
Col18a1, Fcna, Acta2, Micos10, Lamp1, Azgp1, A2m, RGD1309362, Ndufb10, Churc1, Ang, Rdh16, Gstt1, Slpi, LOC302085, Cope, Ttc13, Mat1a, Rpl35a, Il6r, Enc1, Acads, Apcs, As3mt, Ccs,
Irf7, Nit1, Chchd3, Slc39a4, Ncln, Clu, Lypla2, Ip6k1, Ldha, Apoa1, Mtarc2, Tacr1, Phpt1, F10, Cnot10, Rnase4, Rps8, Nop53, Decr1, Pigr, Tspan31, Pgap6, Akap17a, Psme1, Itih3,
Popdc2, Isca2, Clk4, Gchfr, Sdf4, Serping1, Abcb11, Tln1, Mpst, Eif5b-ps1, Akr7a3, Tmem214, Tgoln2, Gamt, Tyrobp, Dhrs3, Pecr, Atp5f1a, Sult1a1, Gnmt, Cd14, Serpina11, Fetub, Alkbh3, Cpb2,
Yars1, Nupr1, Hypk, Kctd6, Raly, Mafb, Hspa13, Adra2b, Cbs, Ndufb7, Stard10, Gcgr, Slc22a7, Atp5mc3, Rpl29, Tmem97, Emc10, Glod5, Cops2, Ldhal1, Pgk1, Masp2, Tmem205, Slc22a18, Serpina3m,
Bckdhb, Ctsl, C1qa, Ppcs, Rrbp1, Ppp1r3c, Slc25a3, Cdv3l1, C5h1orf50, Urod, Chka, Sptlc1, Dusp11, Haao, Adora3, Sdc2, Gjb1, Tob2, Cyp2c6, Tmem176a, Dmap1, Apoc1, Irak1, Glul, Tmed9,
Dcxr, Mif, Hnrnpm, Abhd2, Fbxw5, Apoe, Slc46a1, Cdkn1a, Myh9, Aspg, Rab17, Pgam1, C1qb, Psma4, Akap8l, Apoa2, Vdac3, Cox7b, Gabarap, C7h8orf82, Mfsd2a, Vtn, Cuta, Zc3h15-ps3, Hp,
Nomo1, Ap2m1, Btg2, Notch2, Khk, Orm1, Tfrc, Urah, Gstt3, Pxmp2, Macrod1, Tmem150a, Cldn3, Pmpca, Ifrd1, Xpo7, Cdh17, Rpl32, Os9, Rrp7a, Atp5po, Ndufv2, Ntmt1, Ftcd, Ubald1,
Hmga2, Rpl10a, Ran, Mbl1, Cdip1, Ndufs6, Pabir1, Ndufa5, Pc, Serpina10, Ppdpf, Acy1, Gckr, Agt, Pemt, Samm50, Atp5f1c, Tsku, Timm13, Nherf1, Aox1, Klf6, Pfdn1, Selenoi, Zfp638,
Chdh, C1qbp, Nr1h4, Alad, Eef1g, Jmjd1c, Jtb, Rack1, Nlgn2, Nudt4, Pts, Asgr1, Rpl10, Reep6, Pon2, Rfc1

Down-regulated or lower (284):
Prdx4, Ccnt2, Alcam, Cycs, Gbe1, Napa, Itga7, Ehhadh, Tagln2, Fbp1, Mrps7, Plk2, Vegfa, Kmt2b, Creg1, Suclg1, Slc27a2, Alb, Sdhb, Pdia4, Cul3, Sccpdh, Thada, Hnrnpk, Baat,
Smad5, Slc2a2, Pah, Comt, Mat2b, Tsc22d1, Cyp1a2, Pdia3, Gnb1, Sc5d, Selenow, Adtrp, G6pc1, Osgin1, Hprt1, Cth, Nfe2l2, Slc38a3, Nrep, Srd5a1, Atp5pb, Cd302, Id3, SULT1C1, Bsg,
Tmem256, Acsl4, Nsdhl, Prps1, Nap1l4, Nedd4, Hadh, Rpl39, Lamtor1, Sert1, Hsd17b2, Prkd3, Pfdn5, Cxcl12, Uqcrc2, Txn1, C1h19orf12, Pccb, Akr1c14, Ddx6, Fyttd1, Cbr4, Pnp, Arf4, Ammecr1l,
Tst, Luc7l2, Atp5mc2, C9, Msrb1, C4bpa, Aadac, Sub1, Smim14, Ephx2, Cdc42, Erlin1, Pitpnb, Tnfrsf9, Dhtkd1, Swi5, Sdf2l1, Pgrmc1, Ubl3, Selenop, Ctsf, Clp1, Ppa1, Rpp14, Mal2,
Ccdc47, Cp, Nit2, Tmem53, Cyp2c22, Psma6, Dexi, Icam1, Mcee, Hacl1, Mvd, Rps11, Itm2c, Mgmt, Washc3, Marchf6, Txnip, Gne, Retsat, Gdi2, Cavin3, Gnpnat1, Ei24, P4hb, Hspa8,
Idi1, Acadm, Acaa2, Fgb, Uso1, RGD1565157, Adprs, Wbp2, Cdo1, Cyp51, Bkgd, Cyp2e1, Fth1, Rarres2, Phb2, Tbca, Nipsnap3a, Inmt, Ctsc, Cxcl1, Bri3, Gc, Ddc, Ccl6, Foxa2,
Ubqln1, Ephx1, Slc10a1, Tmed7, Uox, Sdcbp, Tmem14c, Akr1d1, Kynu, Zfp36l1, Lias, Nipsnap1, Adh1c, Cept1, Grpel1, Tm4sf4, Acsl1, Mogs, Nme1, Pcbp1, Gda, Echs1, Cyp3a18, Ca3, LOC685548,
Cyp2a2, Alas2, Grhpr, Slc66a2, Mgst1, Aldh3a2, LOC366772, Mrpl53, Slc19a2, Rcbtb2, Ebp, Sult2a1, Tram1, Dram2, Slc40a1, Pon1, Pbld1, Acly, Cstb, Cfi, Mtch2, Prdx1, C18h18orf32, Cd63, Plg,
Psma1, Ppp2r1b, LOC120101643, Cyp2c11, Psmb3, Nop9, Rnf19a, Dpyd, Acaa1b, Mtarc1, Hal, Cox7a2l, Acadl, Adi1, Rbp1, Secisbp2l, Hbs1l, Auh, Ndufb11, Ces1c, Lamp2, Pex39, Pan3, Ugt2b15, Tmpo,
Tubb4b, Dmgdh, Cyp3a23-3a1, Txndc12, Sult1e1, Dstn, C4bpb, Mrpl9, Pdia5, Upb1, Itih4, Tmed2, Uba2, Lrp1, Msmo1, Prodh2, G0s2, Gfm1, Hspe1, Rnf5, Fkbp11, Manf, Apoa5, Uxt, Cyb5a,
Vps29, Prph, Gk, Psmb10, Mpc1, Serp1, Hibadh, Canx, Slc25a25, Pole4, Cxxc5, Selenof, Cisd1, Kdelr2, Serpind1, Snw1, Cpn1, Cmpk1, Srrm2, Rab11a, Aldh6a1, Glyatl2, Hao2, Ltbp4, Sar1b,
Ube2b, Rdh11, Gsta2, Tmem126a, Yrdc, Rps10, Cmbl, Bet1, Dnaja2

Set: Citric Acid-3000 mg/kg in Water-Rat-Liver-5d
